Myosin 7B Lncmyh7B Heart GSE157217 1
Homo sapiens, Enrichr library RNAseq Automatic GEO Signatures Human

Study: GSE157217
Set type: genes differentially expressed between conditions of a GEO RNA-seq study

Up-regulated or higher (250):
ABCA7, ABCB6, ACP2, ADD1, ADGRB2, ADI1, ADSL, AKAP12, AKR1B1, ALDH9A1, ANGEL1, AP5B1, APLNR, APOA1, AQP10, ARRDC3, ASPNAT, ATG2A, ATP13A3, ATP6V0B, B3GAT3, BMP5, BST2, BTG2, BZW1,
C2CD4B, C7, CA11, CACFD1, CCDC28B, CCDC85B, CCDC9B, CCKAR, CDC34, CEND1, CFAP20, CHLSN, CHRM2, CIC, CLCN3, CLTB, CNIH2, CNNM4, CNP, COIL, COX11, CPNE2, CPNE7, CRIP2, CSTF2T,
CTDSP1, DCAF6, DGAT1, DGKZ, DHRS9, DKK1, EDC4, EIF3B, ELAPOR2, EPHX1, ERF, ESYT1, ETV1, EVX2, F10, FABP5, FAIM2, FAM219B, FAM222A, FAM89B, FASN, FBXL14, FGF7, FYTTD1, G6PC3,
GABBR1, GATAD2A, GBP4, GDF11, GNG11, GPC2, GPR162, GRAMD1B, HAS1, HERC6, HEXIM1, HMGB1, HNRNPM, HOMER3, HSD3B7, HSPA1B, ID1, IFIT5, IRAK1, IRF2BP1, IRF9, IRGQ, ISL1, ITPKB, JUND,
KCNG1, KCTD10, KIF26A, KIRREL2, KLHDC8B, LAGE3, LAPTM4B, LHFPL2, LIX1, LMO4, LRRC4, LRRC4B, LRRC73, LRRN3, LZTS2, MADD, MAPK3, MAPK8IP1, MAPKBP1, MARCKSL1, MCF2L, MFSD12, MICAL1, MKNK2, MON1A,
MTA2, MVP, MXRA8, NAB2, NAT14, NAXE, NBEAL2, NCS1, NDUFB2, NEIL2, NGFR, NIPSNAP3A, NLGN3, NMB, NME3, NOLC1, NR2F2, NRSN2, NSMF, NUDT14, NUP50, NXPE3, OAZ2, OLFM3, OVCA2,
PBDC1, PBXIP1, PCDH17, PDE4B, PDGFRA, PDXP, PEA15, PEG10, PELI3, PFKFB3, PHYHIP, PIGQ, PIP4K2B, PITX2, PLXNB3, PNOC, POLD1, POLR2A, PPP1CA, PPP2R1A, PRDX1, PRKAR2B, PRRT3, PRSS8, PSMA7,
PTGES2, PTMS, PYGO2, RBM12, RBM8A, RBP1, RIMS3, RIOX1, RND2, RNF145, ROGDI, RSPO2, RUSC1, SAMD11, SCRIB, SELENOH, SELENOK, SEMA6A, SERPINF1, SERPINI1, SLC22A17, SLC25A1, SLC27A4, SLC33A2, SLC6A6,
SMARCD1, SMOC1, SMTN, SNN, SNPH, SP6, SPNS2, SRRT, SRXN1, SSBP4, STAT6, SUSD2, SV2A, SYS1-DBNDD2, SYT11, TAOK2, TBX2, TCF21, TELO2, TFPI2, TLCD1, TM7SF2, TMEM200B, TMEM237, TMEM63B,
TMEM72, TMT1B, TOB2, TSEN34, TSHZ1, TSPYL2, TUBA1A, TWIST1, TYRO3, UBTF, UNC119, UPK1B, UROS, VASH1, ZBTB47, ZDHHC2, ZFPM1, ZFTRAF1, ZFYVE21, ZNF385A, ZNF48, ZNF511, ZNF512B, ZNF764, ZNF771

Down-regulated or lower (250):
BAHCC1, ITGAV, RP11-231C14.4, FGD1, RGL1, UBE4A, PIP5K1B, DNAAF9, GART, SMYD3, DCLK1, TRAPPC9, SNRNP40, SLC4A4, TAF3, PLCB1, BGN, UVRAG, MAST4, ERC1, MMP16, TRABD2B, ASAP1, PPP1R9A, PALS2,
ATXN10, MIMS1, ARL15, PRKG1, INPP4B, ITGA11, LARS2, GEM, MYH11, COL6A3, DHX36, MYL4, PCNX4, PATJ, TAB2, ARHGEF12, BIRC6, HCN1, CTNND2, NRXN3, KANK1, SPICE1, BCAS3, MCC, ZCCHC7,
FAT3, NIBAN1, MACROD2, ST6GALNAC3, AKT3, MSRB3, SIK2, GBF1, TSHZ2, CAMK1D, PHLDB2, KDM3B, FBXL17, MAGI1, GOLGA4, CCDC3, CASQ2, SLIT2, PHKB, ROR1, TBL1X, ROBO1, PDE3A, ARFGEF2, EHBP1,
STX8, PTPRD, KANSL1, CEP192, SLIT3, CLEC16A, SYNPO2L, ABTB2, RPL35, ZNF106, PUM2, CACNA2D1, CASK, XKR6, FBN1, FARP1, TMTC2, LSAMP, SEMA5A, NBEA, STMN2, SMYD5, DOCK4, ABLIM1, CUX1,
FN1, BNC2, ARMC9, MYO9B, HDAC7, SPIRE1, RGS6, YLPM1, PARD3B, PPP2R5C, NEK7, MAP2K5, CTNNA3, FHOD3, GRIP1, MCEE, SMC1A, RFTN1, EXOC4, DMD, SERGEF, PACS1, PDLIM1, CADPS, DDAH1,
KCNMA1, SDK2, ANKHD1, NF2, TTC28, NLGN4Y, PEAK1, SBF2, ORC3, SLC25A12, ACTG2, ARHGAP26, ACACB, CLSTN2, VPS13A, KIF13A, KDM1A, TNIK, MPPED2, AFF3, CDK19, CMYA5, CABIN1, CAMK2G, ETFA,
LTBP2, PLCE1, AGAP1, APBA1, PDE4DIP, MROH7, THSD4, ELN, PDSS2, LARGE1, SLC1A1, CHST11, BCAR3, PICALM, MEIS3, UBXN2B, A2M, ITGA8, VPS13B, ITPR1, FAM114A1, FRAS1, DMWD, SIPA1L1, MB21D2,
RNF8, SLCO3A1, UBE4B, GOLGA3, DVL3, MYH10, FAF1, CACNA1C, LEPR, DICER1, EDA, PRKCA, GPC6, PCCA, DNMT1, MYOM2, VPS35L, NF1, PPME1, RSU1, ANKRD1, RNGTT, NFIB, EIF4G3, PLEKHA7,
B4GALT1, MYO19, SPAG9, ANGPT1, FGF12, ARB2A, PLEKHA5, INTS1, FTO, MAP4K3, AKAP13, REPS1, CACNA1D, TM9SF4, KATNIP, ZNF514, RABGAP1L, INSR, HACE1, JAZF1, FBXL7, MYH7B, TTLL5, MAP1B, AHCYL2,
ECHDC2, ADCY9, NDUFA10, TEAD3, SLMAP, SPOP, CEP78, CDH13, REEP3, DHRSX, TRMT9B, PARD3, EXOC6B, UBR2, CTNNA2, KCNIP4, STAG1, MSI2, ATG7, SAMD4A, TTC3, TNRC6A, MGAT4C, MYL2, ST3GAL3
